# CPC020 VCAP 6H-terbutaline-10.0

Organism: Homo sapiens
Source: Enrichr library LINCS L1000 Chem Pert
Set type: genes differentially expressed after treatment with a drug or compound
Resource: https://clue.io/

Up-regulated or higher (56):
ACAA1, ACAD8, ACAP1, ACTB, AGFG2, APBB2, ART1, ATG9A, ATP5F1D, BFSP1, BHLHE40, BTG3, CA4, CCNC, CCPG1, CDC40, CHL1, COPS3, CREB3L1, CTBS, CUL3, CUL9, CYFIP2, DHX29, DNPH1,
DYNLT1, EIF3M, EIF4E2, EXTL3, FKBP4, GABRR2, GART, GLI2, HCN2, HDAC6, HEMK1, HES1, HOXB8, IPO9, ITGA2B, ME2, MPC2, MRPL19, NOX1, NOX4, NPC1, PDE4DIP, PPIG, PSMG1, REX1BD,
RXYLT1, SKIC2, SMYD3, SPDL1, SPEN, URI1

Down-regulated or lower (17):
ABR, ATP6V0E1, BATF, BTBD7, CACYBP, CDKN2A, CEP97, CHRDL1, DLGAP2, DSG2, ETS2, FASTKD1, KCNK15, NOTCH1, NTRK2, PRR5, ZNF83
